Organism: Homo sapiens
Source: Enrichr library RNAseq Automatic GEO Signatures Human
Set type: genes differentially expressed between conditions of a GEO RNA-seq study

Up-regulated or higher (250):
ACAT2 ACTN1 ADCY2 ADD2 ANLN ANOS1 ANP32A ARG2 ARHGAP19 ARK2C AURKA AURKB BASP1 BIRC5 BUB1 BUB1B BZW2 C1QTNF3 C3orf52 C8orf34 CA12 CA14 CACNA2D2 CBLN1 CBS
CCDC88C CCNB1 CCNB2 CCND1 CDC20 CDC6 CDCA3 CDCA8 CDH24 CDH4 CENPH CENPN CENPV CEP55 CEP85 CHAF1A CHD7 CHEK1 CHEK2 CHN1 CHRNA5 CHRNA9 CHST11 CHST6 CITED1
CKS1B CLMP COL26A1 CPAP CPVL CRABP2 CSRP2 DACT1 DLG3 DLGAP5 DLL1 DNMT3B DPYSL2 DPYSL5 DUSP6 ECT2 EPB41 EPB41L3 EPOP ERFE ETV1 ETV4 ETV5 EXOSC8 EZH2
FADS1 FADS2 FANCD2 FDFT1 FDPS FGF14 FGFBP3 FRMD4A FZD7 GLDC GNG4 GPC2 GREB1 GREB1L GRIA3 GYPC H1-4 H2AC14 H2AC17 H2AC20 H2BC4 H3C11 HAS2 HES2 HES6
HIP1 HMGA1 HMGB1P5 HMGB2 HMGB3 HMMR HOXA1 HOXA7 HOXB2 HOXB3 HOXB8 HOXB9 HOXC4 HOXC5 HOXC6 HOXC8 HSD11B2 HSD17B7 IDH1 IFI16 IGF2BP1 INCENP IPO5 IQGAP3 IRS2
JAKMIP2 JPT2 KDM1A KDM2B KIAA1549L KIF15 KIF2C KIF4A KIF5C KIFC1 KIT KLK6 KPNA2 LAPTM4B LGI1 LIN28A LIN28B LMNB1 LPIN1 LRP4 LRP5L LRP8 LRRN1 MAP7D2 MASTL
MCTP1 MDK MEOX1 MEX3A MGAT5B MND1 MRPS27 MYB MYOM2 NASP NCAM1 NCAPH NKAIN1 NLGN4X NMNAT2 NONO NR6A1 NSD2 NUSAP1 NXN ORC1 OXGR1 PCDH15 PCDH19 PDE4D
PDE7A PDLIM1 PITPNC1 PLA2G3 PLEKHG4B PLK1 PNPLA3 POLA1 PRC1 PRKX PROM1 PRR11 PRTG PTGIS PTTG1 RBMX RCOR2 RD3 RFC4 RNF144A RPL41 RPS20 RPS4X SAAL1 SALL1
SALL4 SCD SEL1L3 SEPTIN3 SEPTIN6 SFRP2 SHROOM3 SINHCAF SIX1 SIX4 SLC6A6 SNRPA SOX11 SPAG5 SPECC1 SPOCK1 SPRY1 SRGAP2 SSRP1 STOX2 SYT1 TBC1D31 TCEAL5 TCERG1 TFRC
TKT TMEM132B TMEM150C TMEM35A TMEM97 TMSB15A TNNT1 TPGS2 TPX2 TRIM71 TRIP13 TTF2 TUBA1A TUBA1B TUBB3 UBASH3B UBE2C UBE2T ULBP3 UNCX UPF3B USP3 VSIG10 WNT5B ZFP42

Down-regulated or lower (250):
CD93 AKR1C3 SEMA3B FAM20C BICC1 PTPN21 CLDN1 PDE6B ALDH1A1 ATP6AP2 GALNT11 SLC44A3 TGFBR2 CAVIN2 FRY NIPAL3 GLCE PTPRB ZFP36L2 ITGA1 SFXN2 CFAP52 VPS8 INSYN1 BCL2
SUCO IL1R1 TMEM178A PARD3B NEBL EPHX1 TET3 ATP1B1 LEPROT ATP6V1C1 SELENOP WNT2B SOST GADD45A PARM1 ZBTB7C ANXA4 CPQ KIRREL2 SCARB2 IGFBP7 AKAP12 PCSK1 GPX3 FLRT3
CORO2B CPXM1 HEPACAM TYRO3 PPM1H JUN MARCHF3 MXRA8 NEK11 ARL4C TGFBR3 SPATS2L TRAM2 DSEL CDH9 CLIC5 PRICKLE2 SEMA6D TCF21 NPHS1 DSC2 LIMK2 ILDR2 MBTPS1 INSR
ARMC3 SGK1 TSPAN3 SLC7A7 TMEM266 CCPG1 ARHGEF3 DRC1 FXYD2 STAT1 TXNIP NRGN ROBO2 PAPPA RHOB IFITM1 PDZRN3 ADAMTS9 PDZK1 GAREM1 ST3GAL1 PDE4DIP GPD1 MOXD1 COLGALT2
AGT CDH12 IGSF1 LMO7 GK LRRC4C FYN BCAM PLD1 GXYLT2 ST6GALNAC2 ADAMTS16 PTPRD IFNAR1 MRO TDRD5 DOK6 ASS1 ESAM SERINC5 PLAT EFCAB14 SERPINF1 SIAE SLC22A5
KIRREL1 KCNE3 SERINC1 SYTL2 PDE1A SYNPO PAQR7 RP11-407N17.3 HNF4A VAMP8 CAMK2D TSPAN12 GLYATL1 ITPRID2 CAV1 RERG CIMAP3 TSPAN2 GOLM1 GALNT10 SLC35F5 FZD5 ENPEP SLC3A1 CAMK2A
CFAP43 TRHDE TMBIM6 USH1C SLC6A13 UGT2B7 CDH17 KLHL29 NPHS2 MAOA GPC3 WSCD2 ECHS1 SLIT3 SULF1 PDE11A NID2 SPOCK2 LMNA ATP2C1 TMEM117 PLPP3 PLAC1 HTRA1 RHOBTB1
PDGFD SNCA CLSTN2 ITIH5 KRT19 GRIN2A LRRTM1 ARSD MAGI2 MCC CCN2 IL6R EPHA7 ADAMTS1 TNNI1 PLTP FRMD3 CASP9 ELL2 PODXL NPR1 MFSD1 SPARC IL10RB MME
AIF1L UACA HGD ERBB3 ADAMTS15 MAP3K5 MAFB PALLD DAB2 GPD1L GPR176 SLC39A11 IGFBP5 SLC5A7 GATM CD9 PTPRO MXRA7 THSD7A NPNT RAB6B NCALD ADGRG6 RFLNB PRUNE2
SLC40A1 SH3BP5 NRP1 SQOR COBL CDH6 MAP3K1 REPS2 COL15A1 NRIP2 CEBPD HSPA12A MYL9 CYP1B1 GNS DPP4 GPHN CRACDL STON2 ITGB3 COL21A1 AGPAT3 ITM2B OLFM3 CGNL1

Set: Understanding Reproducibility Robustness Protocol GSE89044 1
Study: GSE89044
